Gene set: BRD-K75264577
Species: Homo sapiens
Database: Harmonizome dataset LINCS L1000 CMAP Chemical Perturbation Consensus Signatures
Set type: small molecule perturbation
Association: gene-small molecule associations by differential expression of gene following small molecule perturbation
Measurement: gene expression by L1000 assay

Decreased expression (1):
- GAPDH (glyceraldehyde-3-phosphate dehydrogenase)
